Organism: Homo sapiens
Source: Enrichr library LINCS L1000 Chem Pert Consensus Sigs
Set type: genes differentially expressed after treatment with a drug or compound
Resource: https://maayanlab.cloud/sigcom-lincs/#/Download

Up-regulated or higher (246):
GMPS, HSPA6, KCNK5, MYRF, HSPA4, RASSF2, PAPSS2, SERPINA1, AEBP1, HMGA2, HSP90AA1, POLR3E, KIF18B, CD40, UNG, MUC16, UCK2, L1CAM, SLC27A2, KNTC1, MELK, CHST2, VDAC1, SLC7A5, GOLIM4,
ORC1, HMGCS2, UBE2C, IVNS1ABP, CPSF7, PPP2R1B, KIF15, HNRNPAB, MAGEA6, RAD51, CLIC5, XRCC5, MCM7, RAPGEF5, DNA2, CBS, NOP56, EXO1, NOLC1, AQP3, NDC1, BGN, GART, NUP85, CDC45,
AQP1, MCM5, CCNB1, HELLS, HSD11B2, COL11A1, MECOM, ATAD2, DONSON, FKBP4, HNRNPM, CA2, ASF1B, IRAK1, EGLN3, TDP1, ATIC, TBXA2R, MYBL2, VDR, IFRD2, RCN1, SMC2, POLD3, FGFR3,
IGF2BP2, SEMA6A, DUSP7, SCGB2A1, CD93, LMNB1, XPO7, ZWINT, TSR1, TFDP1, DDX21, EEF1A2, G0S2, MKI67, CYP27B1, PCNA, SRSF7, CAD, CCNE1, CALML5, FOXM1, BICC1, PXMP2, DICER1, POLD1,
FXYD6, BRCA1, PUS7, PRELP, MRPL15, MCM6, SRPK1, ALDH5A1, RASIP1, SLC16A1, HBB, ADAT1, GINS2, CARMIL1, CAPN15, ZW10, ZNF532, GATM, MSH2, POP1, MAGEA3, DTL, PPIF, PTPN3, ID3,
TFRC, TMPO, SNAI2, POLA2, TMEM176B, EIF5A, PIK3C2B, PNP, THBS1, TYMS, LAP3, STAR, CDC6, BID, CCNE2, U2SURP, GRIA2, SLC7A1, SRM, PSAT1, CYB5R2, AOC1, HSPA8, LY6E, PBK,
KIF14, TOP2A, RRS1, FBP1, RBM34, LAMP5, VCAM1, PCSK6, THBS2, DHFR, MSH6, LMCD1, BCAT1, SPC25, CDK2, BOP1, LUM, DSCC1, CCT8, PRIM1, SLC2A1, SERPINB5, PRKDC, NTRK2, PFAS,
CDC25A, DKC1, ALDH18A1, CTPS1, MCM10, CD14, FBXL12, NR2F6, SLC39A8, PCK1, ID1, FSCN1, CDK6, RFC4, SLC39A14, CHN1, FCGR2A, RAD51AP1, DNAJA3, INHBA, MDN1, SLCO4A1, PSMC3, CXCL14, CDC7,
PAICS, CDK1, FANCI, RNASEH2A, SPP1, RAD54L, SDF2L1, MICAL2, MCM2, FERMT1, ATF5, ARNT2, FBXO21, PODXL, HSPH1, ANOS1, MT1F, CHEK1, TRAP1, POLR3G, SMC1A, FCN3, MTHFD1, FSD1, PPA1,
SLC43A3, MCM3, HNRNPA2B1, GINS1, POLE2, GCH1, MFAP3L, UCHL5, STEAP3, RFC3, COL6A1, RRM2, HBD, ADIRF, CSE1L, PNO1, CHST15, TRIP13, MCM4, FEN1, PUM3

Down-regulated or lower (242):
AAMDC ABHD4 ABI1 ACOT9 ADAM9 AK1 AKAP13 AKR1C1 AKR1C2 ALDH3A2 AMACR ANKRA2 ANKRD10 APOD ARL6IP5 ARMCX1 ATP6V0E1 ATP6V0E2 ATP6V1D ATP6V1G1 AZGP1 BBIP1 BEX1 BEX4 BPIFA1
BSG CAMLG CAV2 CCDC92 CCL20 CCNG2 CD59 CD9 CDK17 CDKN1A CETN2 CHI3L1 CHIC2 CHMP5 CHP1 CHRDL1 CIB1 CITED2 CKS2 CLEC2B CLGN COPS7A CREBL2 CREM CXADR
CXCL1 CXCL13 CXCL6 CXCL8 CYP1A1 CYTH1 DDIT3 DDX3Y DES DHRS2 DLK1 DNAJC12 EIF1AY EIF2AK3 ELOVL2 ELOVL5 FAM117A FGF13 FHL1 FIS1 FOXO4 FUCA1 G6PD GABARAPL1 GADD45A
GDF15 GEM GNAS GNG7 GPNMB GPX3 GSAP GSN GSTA4 GSTT1 HACD1 HBP1 HEBP1 HLA-B HLA-C HLA-DMA HLA-DQA1 HLA-E HLA-F HMG20B HMGCS1 HMOX1 HSD17B11 HSPB8 IFRD1
IFT20 IGBP1 IL1RN IL6ST IPCEF1 IRS1 JMJD1C KCTD5 KDM3A KDM5D KLHL21 KLHL24 KLRB1 KRT15 KRT19 LBH LCN2 LGALS1 LMO3 LY96 LYST MAGED1 MAOA MAP3K8 MBP
MLPH MMP1 MMRN1 MOAP1 MYL12B MYL6 MYLIP MYO5C MYO6 MZT2A NAMPT NDN NDUFA5 NEU1 NOTCH2NLA NPC2 NPTX2 NPY NR1D2 NUPR1 OLFM4 OPN3 ORAI3 OSER1 PBXIP1
PCP4 PEG10 PERP PFDN5 PHYH PIK3IP1 PLAAT4 PLD3 PLEKHB1 PLK2 PLPP3 PNRC1 PPM1D PPP1R15A PRKAR1A PRKCB PROM1 PTN PTTG1 QPCT RAB11FIP1 RAB7A RAMP1 RB1CC1 RBM3
RBP1 REV3L RFK RHOB RND1 RND3 RNF103 RNF128 RNF167 RORA RP2 RPL36 RPS27L RPS4Y1 RRAGC RSRP1 RTN3 S100A11 S100A4 SAT1 SC5D SCNN1A SCPEP1 SELENOP SERPINF1
SERPINI1 SESN1 SF3B5 SH3BGRL SLC15A2 SLC44A4 SLC7A8 SPAG16 SPINK2 SPOCK1 SQSTM1 SRPK2 ST3GAL5 STUB1 SVIL SYBU TAC1 TBC1D8 TCEAL1 TFF3 TFPI TGFA THBS4 TIPARP TPSAB1
TRIO TSPAN6 TSPO TTC9 TUBB6 TXNDC9 TXNIP UGCG USP9Y VWA5A WASHC3 WASL YPEL5 ZMAT3 ZNF226 ZNF277 ZNF91

Gene set: GNF-2
